# butoconazole-2427

Organism: Homo sapiens
Source: Harmonizome dataset CMAP Signatures of Differentially Expressed Genes for Small Molecules
Set type: small molecule perturbation
Association: gene-small molecule associations by differential expression of gene following small molecule perturbation
Measurement: gene expression by microarray

Increased expression (97):
A1CF, ACVR1B, ARHGEF26, ATP10B, CACNA2D2, CACNB1, CD47, CD80, CFAP69, CLCN4, CLDN17, COLEC12, COX11, CPN2, CPTP, CRYGD, CXXC4, CYP4F2, DEFA4, EFR3B, EIF1, ENDOD1, ENTPD7, ETAA1, FAABTP,
FBLN1, FCMR, FRMD8, GRHL2, HTR5A, ICAM1, IFNA14, KCNG1, KLF3, KRT24, KRT8P12, KSR1, LILRA1, LILRB3, MADCAM1, MAP1A, MCCC2, MERTK, METTL16, MFAP3, MORN1, MPDZ, MR1, MTA1, MTCL2,
NAALAD2, NAG18, NFATC1, NR1H3, OTUB1, PACS1, PAFAH1B1, PCDHGB6, PDE2A, PGAM2, PIK3R4, PIP4K2B, PLCE1, PLD1, PLK4, PRAMEF11, PTGDR2, RAB6A, RAPSN, RBFOX1, RGS12, RNF122, RPGRIP1L, SAA4, SHOX2,
SIM2, SOX15, SPAM1, SPOCK1, ST3GAL2, SYN3, TBL2, TP53I11, TRBC1, TRD, TRPC5, UPK3B, VAMP2, VPS41, WDR25, ZFHX4, ZMIZ2, ZNF132, ZNF492, ZNF675, ZNF710, ZXDB

Decreased expression (99):
DRC9, PIAS3, TUBA3C, USB1, GSDME, NINJ2, EEF2KMT, CRY2, GNB1L, PTPRS, VILL, HROB, UPK3A, TRAF2, PDGFD, RTL8A, ICAM5, USP5, NIPAL2, TESK1, ZNF510, ALS2CL, PDE12, SPR, SCAMP4,
PTDSS2, GTF2I, CLCN2, LZTS3, C1orf159, CHST8, BPI, BBS7, BACE1, OPLAH, ZNF671, KLHL28, H2AC13, CEP170B, ASPSCR1, DHX35, BGLAP, ZSCAN31, CTSV, PAFAH1B2, LYPLA2P1, TFAP4, PAK1, LIMD2, CUL9,
PCSK7, TRPS1, NCKAP1L, TMEM209, TEDC2, C22orf46P, LRRC23, PHACTR1, CIRSR, PADI1, CNNM1, PRKAG1, CTC1, STARD3, CBX7, NUPR1, DSPP, OXCT2, SIGLEC15, TNFRSF8, MYBPH, ACADS, ZNF254, PGGHG, ZNF816,
FURIN, HOXC8, QPCTL, OLFML2A, TNRC6B, ZNF552, FSTL3, IRS1, SSBP3, FRS3, GPR20, MINDY1, WNT16, CD82, CRELD1, PPFIA4, GRIP2, GIPC1, KMT5A, TRIM36, ACP3, TNFSF13, MCTP2, F3
